Organism: Homo sapiens
Source: Enrichr library LINCS L1000 Chem Pert
Set type: genes differentially expressed after treatment with a drug or compound
Resource: https://clue.io/

Up-regulated or higher (83):
NR2F6 CDC40 SYNRG ABCC6 FAM149B1 CALM1 IFI44L CEP72 CAPN10 APOE BCKDK ALDH3A1 EAF2 DHRS7 B9D2 GUCY1B1 SLCO5A1 ALG8 STAMBP PPP4C TAF6 DICER1 ZWILCH NRIP3 PMP22
COPZ2 GYG2 RAD51C CDK13 KNL1 ATF1 NRG1 ZXDC UTP14A GPATCH8 NPHS2 CNOT6 PPP2R3C H2BC8 CD44 AP3S2 CNOT3 NRXN2 APBB2 GTF3C2 CHD7 ZSWIM1 NPHS1 CDC14A SH3BP5
REX1BD ADGRE5 KIF18B LRPAP1 DSN1 NPBWR2 KIAA0753 IER3IP1 CA4 HNRNPH3 GLP2R NOSIP ADAMTS2 FCGR2C GULP1 PNLIPRP2 ZSCAN5A RADX ALDH1A3 PRKACA RARB BRD3OS ZWINT HDAC6 AASS
ATF4 AIRIM TCF12 CNOT8 CRIPT ARHGDIA BCL10 RFX5

Down-regulated or lower (53):
- ASB4 (ankyrin repeat and SOCS box containing 4)
- ASXL2 (ASXL transcriptional regulator 2)
- ATP2B2 (ATPase plasma membrane Ca2+ transporting 2)
- BATF (basic leucine zipper ATF-like transcription factor)
- BCAM (basal cell adhesion molecule (Lutheran blood group))
- BNC2 (basonuclin zinc finger protein 2)
- CAPNS1 (calpain small subunit 1)
- CAPRIN1 (cell cycle associated protein 1)
- CASP6 (caspase 6)
- CCDC92 (coiled-coil domain containing 92)
- CDC14B (cell division cycle 14B)
- CHD4 (chromodomain helicase DNA binding protein 4)
- CHIC2 (cysteine rich hydrophobic domain 2)
- CSH1 (chorionic somatomammotropin hormone 1)
- DAXX (death domain associated protein)
- DSG2 (desmoglein 2)
- DSP (desmoplakin)
- EDNRB (endothelin receptor type B)
- EID1 (EP300 interacting inhibitor of differentiation 1)
- ELAVL4 (ELAV like RNA binding protein 4)
- EPHX2 (epoxide hydrolase 2)
- GINS2 (GINS complex subunit 2)
- GNG5 (G protein subunit gamma 5)
- GNL3L (G protein nucleolar 3 like)
- GPRASP3 (G protein-coupled receptor associated sorting protein family member 3)
- IER3 (immediate early response 3)
- IL15 (interleukin 15)
- KRT31 (keratin 31)
- LHCGR (luteinizing hormone/choriogonadotropin receptor)
- MBNL1 (muscleblind like splicing regulator 1)
- NXT1 (nuclear transport factor 2 like export factor 1)
- PDGFRL (platelet derived growth factor receptor like)
- POLR1HASP (POLR1H antisense, pseudogene)
- PRKAR1A (protein kinase cAMP-dependent type I regulatory subunit alpha)
- PRKCI (protein kinase C iota)
- PRUNE1 (prune exopolyphosphatase 1)
- PSMB10 (proteasome 20S subunit beta 10)
- RBMS1 (RNA binding motif single stranded interacting protein 1)
- TAOK2 (TAO kinase 2)
- TBC1D31 (TBC1 domain family member 31)
- TIAM1 (TIAM Rac1 associated GEF 1)
- ZNF287 (zinc finger protein 287)
- ZNF839 (zinc finger protein 839)
- ZNF84 (zinc finger protein 84)
- ZNF93 (zinc finger protein 93)
- ZNHIT1 (zinc finger HIT-type containing 1)
- ZNRF4 (zinc and ring finger 4)
- ZP2 (zona pellucida glycoprotein 2)
- ZRSR2 (zinc finger CCCH-type, RNA binding motif and serine/arginine rich 2)
- ZSCAN12 (zinc finger and SCAN domain containing 12)
- ZSCAN16 (zinc finger and SCAN domain containing 16)
- ZYX (zyxin)
- ZZEF1 (zinc finger ZZ-type and EF-hand domain containing 1)

Gene set: CPC006 THP1 6H-qs 11-10.0
